# NDUFA6

Organism: Homo sapiens
Source: CM4AI KOLF21J CRISPRi Gene Perturbation Atlas, Harmonizome

Up-regulated genes (304):
ENPP3, CYP4V2, ZNF714, TUBA8, RPL11, ATF7, PERM1, RPL10, SMIM28, CXorf58, ADAT3, STK32B, ADGRE3, ALAS2, OSGIN1, KCNK16, OAS3, MGAM, ADRB2, AFP, GAS2, KLF2, CELF6, FMO5, KLK15,
RPA4, H2BC4, PLAAT3, ACAD11, ZFP2, MYBPC1, ACTR3B, SERPINB8, HELZ2, ASTL, RRAD, SLC28A2, LAX1, ABCA6, P2RX7, LTAP1, PLN, SEMA3B, RPL18, PRM1, ADAM11, PTPRC, GPR150, C16orf78, TPSAB1,
CIST1, TPT1, ACE2, RPL30, TXN, STAR, VMO1, NUTF2, APBB3, SLC22A1, TSPAN8, EBF1, GPALPP1, DRD4, PHF24, PANK2, RPS28, MUC5B, TATDN3, CTSS, GNLY, ACR, RSL1D1, RPL14, METRN,
BTLA, TFPI, OXNAD1, MAB21L3, RPS16, PIH1D2, YAE1, HCRTR2, C14orf119, SEMA3G, ABCG8, RPL27, SARS1, EFCC1, PAGE2B, ALDH3B1, RPLP1, ASIC3, SHISA3, ZNF516, MAPK8IP2, SCGB3A1, PTPRQ, GRXCR1, SLCO4A1,
PQBP1, P2RX1, UBA52, SST, LRRC25, ADAMTSL2, NANOGNB, GRHL1, RLN3, AGBL4, CPHXL, CCNA1, CIMIP5, DUSP9, ALG1, MAN1C1, ZAR1, NPIPB13, SERPINB1, S100A3, F11, TSPAN32, UIMC1, REEP4, NANOS3,
OR2AG1, LYN, IL17B, LCP1, DNAAF19, CFHR4, MAL, TBC1D28, PNLIP, EDN1, HCST, TARS2, SLC25A38, SH2D1B, SAP30L, SLC36A2, RABGGTB, KCNIP3, WNT7A, CLEC5A, ATP5MC3, GDPD4, TM9SF3, PHF5A, MYO7B,
UCP1, PAX5, ZNF414, C7orf57, MRGPRX3, RPL12, PCDH1, C2orf42, PARVG, GAL, SH3TC2, OXGR1, HELT, LIN28B, KCNK12, TMEM232, PAPOLB, TUT4, REV1, GPR179, PRLR, REM1, TNN, CSF1, KCTD19,
EIF4A2, ELAVL1, AVP, BMP3, PSORS1C2, WDPCP, BIRC3, MLLT10, LYRM4, RERGL, EIF1, CLDN2, SF3A3, FAU, RPS7, TMEM219, MRPS6, OPRL1, PIK3R6, NDUFA13, ESYT2, SPMAP2L, RPS18, CFAP61, EXOC3L1,
ELOVL3, CCL15, PFDN2, LRRC58, LIN37, DBH, IFNE, MYH13, C22orf31, KDM5B, RNF223, ALG10B, CDK19, GDF6, DNAAF1, RPL8, TMEM229A, NEDD8, ARHGAP40, DYNC2I1, FGF16, HS3ST1, EZHIP, STRC, INHBB,
RPS3A, ERFE, CLEC19A, ZNF662, RAPSN, RNF133, DUSP11, HSD17B13, PGBDF, NWD1, SOX1, TSLP, PRSS27, GAN, BMP5, PRR19, RPL9, HSPB2, MCRIP2, LOC124904542, CCDC198, CALU, HBB, BATF2, DEPDC1B,
PBRM1, APOE, SERTM2, TMEM196, PSMA7, KLHDC3, GRB2, NAA20, SLC51B, NFASC, FYRD1, FAM178B, RPS27A, RELN, DCDC2B, DTNBP1, RIPPLY2, SIRPB2, OTOA, SP7, RPL18A, WDR43, OOSP3, ZNF337, MPP1,
IL22RA2, SLC36A4, RPL39, RCHY1, NSRP1, ROBO4, SCEL, MLN, SERPINB7, TMEM238L, MED12L, RHBG, TAS2R1, CXCL14, LAMTOR4, ABCB1, RPS14, OR51I2, FBN2, CPSF4L, OGFOD3, APOA1, SPDYE9, NACAD, PCDHB4,
GIPC3, CHRD, PRRT1, ARHGDIB
